Gene set: BRD-K55612480_-666_MCF7_24.0_h_10.0_um
Species: Homo sapiens
Database: Harmonizome dataset LINCS L1000 CMAP Signatures of Differentially Expressed Genes for Small Molecules
Set type: small molecule perturbation
Association: gene-small molecule associations by differential expression of gene following small molecule perturbation
Measurement: gene expression by L1000 assay

Increased expression (181):
LPIN1, FOXO3, LMO3, LCK, 1060P11.3, PLIN2, ARHGEF18, NFIL3, ENPEP, MVP, CA2, ATP6V1D, PRKD3, CES1, SLC6A8, SERPINI1, VIM, CSRP2, SGK1, KLHL24, LIMCH1, MFAP2, ZDHHC11, GPR137B, CTSB,
ENO2, STX1A, SCD, MXI1, AKR1B1, SLC67A1, ITM2C, SOX2, TXNRD1, CAV1, PEG10, ID4, PCSK1N, CSF1R, PDE6D, EZR, CADM1, EGLN3, AAMDC, ATF3, ADA, MT1X, NFKBIA, VEGFA, DMXL2,
CCNG2, BLVRB, UCHL1, DDIT4, CD55, ATP6V1E1, SST, AHCYL1, PSAP, DHRS2, SAT1, ARHGAP29, MAOB, STOM, NAT8, PALLD, TUBB2A, FADS1, GSTA1, FTH1, COL1A1, GLRX, AKR1C3, BNIP3L, ARL4C,
GM2A, DACH1, ALAS2, HMGCS1, IGF2BP3, G6PD, CAPG, TKTL1, ATP1B1, QPCT, SULT1C2, TPP1, HSPA2, ALB, TRAK2, SFXN3, CD59, PCDH17, EPAS1, GRK5, BSG, H2AC6, IL32, CFD, FOLR1,
HBB, NDRG1, HMOX1, HPCAL1, WT1, TCF7L2, CYB5A, H1-2, SLC7A7, SQSTM1, SNN, GAGE3, HLA-B, RGS16, CDKN1C, WNT5A, IER2, YPEL5, AKAP12, INSR, SH3BGRL3, NPC1, NCAM1, NBPF10, DUSP1,
FZD5, ALDOB, MGST3, GABARAPL1, MCOLN1, RRAGD, FAM117A, RIOK3, TMEM158, SCPEP1, POR, MAN1A1, TNFSF9, TUBB2B, CKB, GNAI2, GRN, GSTA4, EPHX1, PBXIP1, RNASE1, RAB29, ID2, FN1, SDC4,
NEU1, PRKAR2B, S100A8, ALDOC, RAD9A, WLS, INSIG1, SLC2A5, CTSL, NEBL, DNAJB2, VNN1, C5AR1, S100A9, FAM107A, FOS, RBP4, NPC2, ANGPTL4, ASPH, GSTP1, CRIP2, STC1, FOXO4, IGFBP3,
TFE3, DNAJC6, ADM, COL4A5, ACLY, IFI30

Decreased expression (184):
ADI1 AGR2 ALDH5A1 ANK3 ANP32B ANXA7 ATF5 BCLAF1 BDH1 BIRC5 BUB1 C1QBP CA12 CBFB CCNA2 CCNB2 CCND1 CD58 CDC25A CDCA8 CDK1 CENPA CENPN CENPU CFH
CHEK2 CKAP4 CKS1B CKS2 CRTAP CSE1L CXCL12 CYTL1 DBF4 DDX21 DEPTOR DKC1 DKK1 DLC1 DLGAP5 DNAJC9 DPH2 DUT ECPAS EIF5A ERBB3 ERLIN1 ESR1 ESRP1 ESRP2
EXOSC8 FANCI FHL2 FIS1 FOXM1 FXYD3 GALNT7 GINS1 GINS2 GNL3 GTF3A GTSE1 HMGB2 HMMR HNRNPAB HNRNPH1 HPRT1 HSPA8 HSPH1 ICAM3 IFRD2 IGF1 IL1RAP IL20RA ITGAE
ITGB5 KIF15 KIF20A KIF2C KLK11 KPNB1 KRT13 KRT14 KRT5 LMNB1 LSM6 LXN LY6E LYPLA1 MAD2L1 MAFF MARCKS MCM5 MELK MGST2 MINDY1 MLPH MREG MRPL12 MRPL15
MRPL23 MRPL3 MRPS16 MRPS30 MRPS35 MSMB MTHFD1 MYBPC1 MYC NBN NETO2 NME4 NOLC1 NSMAF NUP88 NXT1 P4HTM PAICS PALMD PARP2 PBK PCBD1 PCLAF PCNA PLK1
POLE2 POLE3 POSTN PPIE PPIF PPIH PRC1 PRSS23 PSMB10 PSMG1 RAB25 RACGAP1 RFC3 SCUBE2 SEH1L SFPQ SLC25A15 SLC27A2 SLC39A6 SLC7A1 SMC2 SMC4 SNRPE SORBS3 SPC25
SPDEF SPRR1A SPRR1B SRM SRSF2 SRSF3 SRSF7 SUMO3 SUV39H1 TACC3 TACSTD2 TFF1 TFF3 THBS1 TLCD3A TLK1 TMPO TOP2A TP53 TPX2 TRIM22 TRIP13 TTC19 TXNDC15 TYMS
UAP1 UBE2C UGCG VRK1 WWP1 XBP1 XPO1 YWHAE ZWINT
